Organism: Homo sapiens
Source: Enrichr library LINCS L1000 Chem Pert
Set type: genes differentially expressed after treatment with a drug or compound
Resource: https://clue.io/

Up-regulated or higher (57):
SERPINA6 PLS1 C1QA CEP85 LMF2 BABAM2 GOLGA1 NPAS2 ABCC8 ANKRA2 EFCAB11 BCAP29 ATP6V0E1 EIF1AX MAPKAPK5 COX7A2 ATN1 MLLT11 EPS8L1 MAN2B1 CACNG5 PTPRC C14orf93 CCL18 NUBP2
VCAM1 GAPDH CACNG4 EVA1B CGREF1 TMEM223 UBR7 ABCA1 AAK1 CTAG2 EXT1 AAGAB KIAA0753 CRYGC STUM LAMA1 APOE CACNA1D BNC2 ATP5MJ COL19A1 GTF2E2 CASKIN2 CCR1 LILRA6
ARHGAP33 BMP15 AKR1C3 CCDC144A CRH DVL1 EPAS1

Down-regulated or lower (50):
RFX5 BECN1 VPS72 DMAC2L GFER NOX1 AASDHPPT CDV3 OXCT1 HHEX NOSIP TUBB6 ELAVL1 GABRQ AURKA HMBS UBE2L6 ATRX P4HA2 BRD3OS DSCR4 MRPL19 GZMB DAXX AGER
FKBP4 ARID4B ST7 ARHGAP25 SIRT5 PSMC6 PSMG1 CROCC HLA-DRA SMNDC1 DOCK6 PTPRF ACSBG1 IL1A ASGR1 EFCAB14 CDC25C CD84 HUS1 CCHCR1 TSPAN4 ABHD17A MYL9 PMM2 CCDC88A

Gene list: CPC014 VCAP 6H-a2478-10.0
